# Requires Balanced Csf-1 Csf-2 GSE143823 1

Organism: Mus musculus
Source: Enrichr library RNAseq Automatic GEO Signatures Mouse
Set type: genes differentially expressed between conditions of a GEO RNA-seq study

Up-regulated or higher (250):
Fmn2, Kctd14, Plp1, Sat2, Gpr15lg, Ormdl2, Mgll, Iqck, Pigf, Ankrd29, Sco2, Pcsk1n, Sft2d1, Gstk1, Ctnnal1, Nenf, Cfap298, Tmem237, Xlr, Vegfb, Gm14305, BC029214, Rida, Nedd4, Chchd10,
Myt1l, Chchd6, Ctla2a, Wdr35, Lyrm4, Cimap3, Arl4a, Tmem107, Tmem42, Gng3, Emc9, Cenpf, Apoo, Ecel1, Lrrc71, Nrxn3, Thyn1, Mpc1, Gnmt, Cfap68, Gstm5, Tgtp1, Sult1c2, Dpcd, Gm3629,
Cck, Abhd14a, Camk2n1, Crip2, Ccdc34, Abhd6, Calca, Hmgn1, Iftap, Fdx1, Arl3, Spink8, S100a16, Gstm7, Fbln1, Fabp3, Pdlim4, Fam171b, Tmem9, Siglech, Gzma, Agbl3, Ift80, Pkig, Phpt1,
Alkbh7, Cryba4, Arl6, Hemk1, Folr1, Vtn, Krt18, Dydc2, Cst7, Lrriq1, Fundc2, Kif3a, Dtd1, Msantd1, Pon3, Tmem53, Morn2, Rnf7, Arhgdig, Pebp1, Spmip6, Emc4, Mt3, Tmod1, Atp2b2,
Mia, Gpx8, Tmem37, Hmgn3, Kcnip3, Tceal1, RP24-160I20.1, Pcp4l1, Gm10123, Mtx2, Copz2, Gm14322, Mdk, Pbx4, Ecrg4, Hook1, Ccdc90b, Akap19, Efcab7, Cox7a1, Trem2, Cavin3, RP23-417L14.6, Cavin2, Myl4,
Kcng4, Trappc2b, Tspan4, Serpinf1, Rdh14, Gm15366, Ccdc107, Tmem141, Pcp4, Igf2, Prcd, Tmem14a, Gng10, Ttc3, Mcrip2, Fbxo36, Igkv14-100, Syngr1, Nfib, Clybl, Rbp1, Calml4, Sncg, Zfp428, Spp1,
Ttll7, Cryab, Slitrk5, Rsph10b, Dynlrb2, Prr32, Cbr1, H2bc4, Cd63, Inka1, Ociad2, Sostdc1, Snap25, Map1lc3a, Ift74, Pigp, Crb3, Cibar1, Gm28551, Ppp1r36, Ldhb, Lamp5, Sdsl, Mrps6, Tac2,
Cetn2, Ifi27, Prss23, Cd59a, Enho, Efemp1, Bex2, Clpp, Hivep3, Frmd5, Pierce2, Gpx4, Timm17a, Syde2, Rgs10, Amt, Lynx1, Rnd2, Lrrc51, Ccdc57, Efcab10, Tenm4, Cd320, C1qtnf5, Jtb,
Diaph3, Fut9, Mobp, Bex3, Cmtm8, Cmklr1, Crybb1, Dusp14, Coq7, Sbspon, Ctxn3, Fermt2, Ch25h, Cldn11, Akr1e1, Cystm1, Tbr1, Rsph9, Tceal9, Misp3, Ooep, Tmem179, Nrtn, Cetn4, Stk39,
Htr2c, Mmp12, Ndufaf6, Klhdc9, Zfp979, Cimip2c, Ppp1r1a, Mettl26, Hspb8, Vkorc1, Tm2d3, Csrp2, Bnip3, Gsta4, Spef2, Eci1, Nap1l5, Coprs, Thrsp, Gstm2, Nrgn, Zfp968-ps, Ptgds, Nr2f2, Tpd52l1

Down-regulated or lower (250):
6430548M08Rik, AB124611, Abcd1, Abcg3, Abi1, Acss1, Adap1, Add3, Adgre4, Adgre5, Aldh16a1, Aldh3b1, Ampd3, Anxa2, Ap1g2, Api5, Arhgap1, Arhgap26, Arhgap9, Arhgef1, Arrdc3, Atg7, Atg9a, B4galnt1, B4galt5,
Bcl3, Bcl6, Bhlhe40, Bin2, Btg1, C3, Calhm2, Capn2, Capza1, Cd244a, Cd300e, Cd300lb, Cd300ld, Cd44, Cdc42se2, Ceacam1, Cers6, Clec4a1, Clec4e, Cnn2, Csf2rb, Csgalnact2, Csnk1d, Cxcr4, Cybb,
Cyp4f16, Cyria, Cytip, Cyth1, Dedd2, Def6, Dna2, Dock5, Dock8, Dpep2, Dpp4, Dusp1, Dusp16, Dusp5, Ehbp1l1, Elovl5, Emilin2, Eno3, Eps8, F10, F13a1, Fam107b, Fam234a, Fam43a, Fcrl5, Fgr,
Flna, Flot2, Frmd8, G6pdx, Galns, Gbp9, Gcnt2, Glipr2, GM14548, Gm15931, Golph3l, Gpcpd1, Gpr132, Gpr141, Gpr35, Gramd4, Grk2, Grk5, Grk6, Gsr, Gyg1, Hck, Hcls1, Heg1, Herc4,
Hip1, Hnrnpm, Hp, Ier2, Ifnar1, Igsf6, Il10ra, Il16, Il1b, Il31ra, Il4ra, Iqgap1, Irak4, Irf9, Itgal, Itgax, Itgb2, Itgb7, Jarid2, Klf10, Klf2, Klhl2, Lbr, Lcp2, Ldlrap1,
Lrrc59, Lrrc8c, Lrrfip1, Map3k7, Map3k8, Mapre2, Mbd2, Mcmbp, Metrnl, Mknk2, Mob3a, Ms4a4a, Msn, Mtmr12, Mvp, Myadm, Myd88, Myo1f, Myo1g, Nabp1, Nadk, Nfam1, Nfatc1, Nfatc3, Nfe2,
Nfil3, Nfkbiz, Nlrx1, Notch2, Nr4a1, Nuak2, P2ry10b, Pgd, Pilrb2, Pira2, Pirb, Pla2g7, Plbd1, Plec, Plekho2, Plin2, Plod3, Pparg, Prkch, Prpf18, Prr5l, Psen1, Pstpip1, Ptk2b, Ptpn1,
Ptpn6, Pxn, Pygl, Rab31, Rab3d, Rara, Rasa3, Rasgrp4, Rassf5, Recql, Relt, Ripk1, S1pr4, S1pr5, Sash3, Scarb1, Sell, Sema4a, Septin6, Septin9, Sgms1, Sgpp1, Sh2d1b1, Sh3bp5, Shkbp1,
Sik1, Sirpb1a, Sirpb1b, Slc15a4, Slc16a3, Slc25a24, Slc2a6, Slc35c1, Slc44a2, Smad4, Smpdl3b, Xdh, Sorl1, Sp100, Spn, St3gal4, Stap1, Stard5, Stat3, Stk17b, Stk38, Stk40, Stom, Syk, Tasl2,
Tbc1d8, Tgfbi, Tgm2, Thbd, Themis2, Tkt, Tlr13, Tlr8, Tmc6, Tmem164, Tmem51, Tnfrsf1b, Lcp1, Tpd52, Treml4, Tsc22d3, Tubb6, Usp4, Vill, Vps33a, Wdr3, Ythdf3, Zfp263, Zyx

Study: GSE143823
